Triphenylphosphine-Oxide
Homo sapiens, Enrichr library LINCS L1000 Chem Pert Consensus Sigs

Set type: genes differentially expressed after treatment with a drug or compound
Resource: https://maayanlab.cloud/sigcom-lincs/#/Download

Up-regulated or higher (250):
ABCA1, ABHD6, ACSL1, ADAM19, ADD3, ALDH3B2, ANKRD46, ANXA6, APLP1, APOBEC3A, ARHGDIB, ATOX1, ATP1A3, ATP6V1B2, ATP8A1, AURKB, AUTS2, AZIN1, BACE2, BASP1, BDNF, BEX1, BICC1, BNC2, BUB1,
CADPS2, CALCA, CALCB, CASP7, CCL2, CCNF, CCNH, CD163, CD177, CD74, CEACAM6, CEACAM7, CEP170, CEP70, CHEK2, CHGB, CHRNA3, CITED2, COL5A1, COL5A2, COTL1, COX17, CRHBP, CSF2RB, CST6,
CXCL13, CXCL14, CYP26B1, DBI, DHDDS, DHRS9, DKK1, DNAJA1, DNAJA3, DNASE1L3, DNMBP, DPYSL3, EIF5, ELAVL4, EMP2, EPB41L3, ERAP2, FAR2, FCGR3B, FGF1, FMO2, FPR1, FRMD4A, FXYD3, FXYD5,
GALNT12, GATA2, GBP1, GNAQ, GNE, GPATCH8, GPNMB, GSPT2, GSTM3, GSTT2, GSTZ1, GTSE1, HAL, HCLS1, HK2, HLA-DPB1, HLA-DRA, HOXB6, HOXB7, HOXC10, HOXC6, IFI44L, IFIT1, IFITM1, IGF2BP3,
IGFBP4, IGSF3, IL6ST, INA, ISG15, JAKMIP2, JMJD6, JUNB, KCNJ15, KCNK12, KIF18B, KIF20A, KRT10, KRT19, LAMB1, LAMP5, LEFTY1, LMNB1, LOXL2, LXN, LY6E, MAGEA3, MAP4K4, MARCKSL1, MCOLN1,
MCTP1, MGLL, MLPH, MT1G, MT1H, MT1HL1, MT1X, MT2A, MX1, MYT1L, NAMPT, NAT2, NAV3, NBAS, NDUFA3, NDUFA6, NEBL, NEFM, NELL2, NME4, NMNAT2, NOTCH1, NPTX1, NRIP3, NRN1,
NSG2, NT5DC2, NTRK2, OAS1, OGFRL1, OS9, P2RX5, PAX6, PCGF3, PCLO, PCSK1, PCSK2, PFKL, PIK3CB, PKIA, PLPPR4, PNMA8A, POLR2I, POLR3K, PPIF, PPM1H, PPP1R1A, PROM1, PTCH1, PTGER4,
PTX3, PVALB, QDPR, QPCT, RAD23B, RANGAP1, RARRES1, RASA1, RBM34, RCOR1, RET, RGS1, RGS13, RGS4, RHOBTB3, RMND5A, RND3, RNF14, S100A12, S100A8, S100A9, SAT1, SCARB2, SCG2, SEC14L1,
SELL, SEZ6L2, SHROOM2, SLC26A2, SLC35G2, SMAGP, SMYD3, SNAP25, SNAP91, SNU13, SNX11, SORD, SPINK5, SPOCK1, SRPX2, ST6GALNAC2, STAC, STEAP3, STMN2, SUSD4, SV2B, SYT1, TAF7, TAGLN, TAGLN3,
TBC1D9B, TBCB, TCN1, TFAP2C, TIMM9, TLR4, TMEM164, TMEM176B, TRAPPC10, TSFM, TSPAN13, TSPAN4, TSPO, TTC3, TULP4, TYR, TYRP1, USP6NL, VAT1, VSNL1, WNT5A, XPO7, YME1L1, ZBTB18, ZEB2

Down-regulated or lower (245):
ABAT, ABCC2, ABCG2, ACOX2, ADAMTS5, ADGRE5, ADGRL2, ADH5, ADIRF, AFP, AGT, AHCY, AHSG, AKR1B1, AKR1B10, AKR1C1, AKR1C2, AKR1C3, ALB, ALDOB, AMBP, AMDHD2, APOA1, APOA2, APOB,
APOBEC3G, APOC2, APOC3, AQP3, AREG, ARL4A, ARMCX2, ASS1, ATP1A2, ATP2B1, ATP2B4, BAG2, BHMT2, BPHL, CA2, CAP2, CASP10, CASP2, CAST, CAVIN3, CCNB2, CD40, CD52, CES2, CFB,
CHST15, CLDND1, CLEC3B, CLU, CNN1, CNN3, COL14A1, COX7A1, COXFA4L2, CP, CPE, CPS1, CREB5, CRIP1, CSGALNACT1, CSNK1A1, CXCL2, CYBRD1, CYP1B1, DEGS1, DENND5B, DES, DGKA, DIPK1A, DIXDC1,
DNM1L, DNTT, DPP4, DSG3, E2F2, EMX2, ENPEP, EPCAM, EPHA3, EVI2A, FGB, FHL1, FILIP1L, FOLR1, FRZB, FXYD6, FZD5, GAS6, GATM, GIMAP6, GLUD1, GOLGA8A, GOLGA8H, GPER1, GPRC5B,
GREB1, GSDME, GSTA1, GSTT1, HIGD1A, HLA-DQA1, HMGCS1, HSD17B11, HSP90B1, HSPB8, ICAM4, ID1, ID4, IER5, IFRD2, IGFBP2, IMPDH2, INAVA, ITGA6, ITGB4, ITM2C, JCHAIN, KLF6, KLHL41, KLK5,
KRT8, KRT81, LACTB2, LDB3, LGALS3, LITAF, LPAR2, LYZ, MAF, MAMLD1, MAOB, MBNL2, MCAM, MEOX2, MFAP5, MSLN, MSMB, MSMO1, MTTP, MYO5C, NEDD9, NES, NKX3-1, NPIPB3, NR3C1,
NRIP1, NUDT9, NUSAP1, ODC1, ORC1, OSBPL10, OSR2, PABPC3, PALLD, PCK1, PCLAF, PCNA, PCOLCE2, PDCD4, PDGFRA, PDLIM3, PEG3, PIPOX, PLA2G2A, PLN, PLPP3, PON2, PPA2, PPARG, PPP2R5E,
PPT1, PTGIS, PTN, PTP4A3, RAI2, RAPGEF2, RASL12, RASSF2, RBBP8, RBP4, RCBTB2, REG1A, REG3A, REL, RESF1, RGCC, RLN2, ROBO1, SALL1, SC5D, SCGB1D2, SCGB2A1, SCNN1A, SCRG1, SELENOP,
SEMA6A, SERPINC1, SERPINE2, SFRP4, SGCE, SLC12A2, SLC1A4, SLC39A8, SMAD1, SMPX, SNAI2, SOBP, SPON1, SPP1, SPRY1, SQLE, SSBP2, SST, ST6GAL1, SYNM, TCF12, TES, TF, TFF1, TFR2,
TM4SF20, TMEM267, TMEM47, TMPRSS3, TNF, TNNI2, TOX3, TPD52, TTN, TTYH1, TYMS, VAMP8, VEGFA, WASHC4, WT1, YBX3, ZBED2, ZEB1, ZNF395, ZNF721
